Organism: Homo sapiens
Source: Enrichr library LINCS L1000 Chem Pert
Set type: genes differentially expressed after treatment with a drug or compound
Resource: https://clue.io/

Up-regulated or higher (192):
ABCA1, ABCB6, ABCC3, ABCG1, ABHD4, AGR2, AKR1C1, AKR1C2, AKR1C3, AMDHD2, ANKRD10, AP1G2, ASAP2, ASL, BAG1, BRD2, BTG1, C1R, C1S, C2, CAPG, CCL8, CCNG2, CCPG1, CD55,
CDK19, CDKN1C, CEBPA, CFB, CFD, CHMP1B, CLEC2B, CLU, COL11A1, COL9A2, COL9A3, COMP, CP, CRIP1, CRISP3, CTSA, DAB2, DDIT3, DDX3Y, DLK1, DNAJB2, DNAJC12, DNM1, DUSP1, EIF1AY,
ERBB3, F13A1, FAM13B, FAM50A, FOXO4, FXYD3, GCC2, GCNT3, GDF15, GOLGA4, GOLGA8A, GPX2, GSDMB, H2AC6, HBP1, HERPUD1, HLA-E, HMOX1, HNMT, HOOK2, HSD17B11, HTATIP2, IFI30, IFI6, IFRD1,
IRS2, ISG20, ITPR3, KDM5A, KDM5D, KLF4, KLF5, KLF6, KRT18, KTN1, KYNU, LAMA3, LAMB3, LCN2, LDLR, LETMD1, LOC100272216, LOX, LYZ, MAFF, MAGEA3, MAGEA6, MET, MFAP5, MINDY1,
MLPH, MSLN, MTSS1, MVP, MX2, MXI1, MXRA5, MYO6, N4BP2L2, NBPF10, NDRG1, NEU1, NT5E, NUPR1, OAS1, ORAI3, P4HA2, PDCD6, PDGFA, PDZK1IP1, PELI2, PERP, PKD1P1, PLPP2, PLXNB1,
PMEPA1, PNKP, POLD4, PTCH1, RALGDS, RAP1GAP, RB1CC1, RETREG1, RETREG2, RGS16, RIOK3, RPS4Y1, RRAGC, S100A2, S100P, SAT1, SCD, SCYL3, SEC31A, SEL1L3, SELENOP, SEMA3B, SERPINA1, SERPINB1, SFRP4,
SLC16A6, SLC26A2, SLC38A1, SLC39A14, SLC44A4, SLC7A11, SLPI, SNHG32, SPATA20, SPOCK1, SQSTM1, SREBF1, STX1A, SULT1A1, SULT1A2, SYBU, SYT17, TAF1D, TBX3, TFF3, TFPI, TGM2, TM4SF1, TMC5, TMEM135,
TMEM45A, TOB1, TOM1L1, TPD52, TPP1, TSC22D3, TSPAN4, TSPAN8, TTC3, TXNIP, UCP2, VAT1, VDAC1, VPS13B, VWA5A, WDR45, WIPI1

Down-regulated or lower (172):
CDC42EP3, CDK1, GINS2, TRIP13, RDX, PXMP2, LDHB, CENPN, TACC3, MYBL1, OIP5, ILF2, TK1, CD99, MCM6, TFPI2, CCNF, TMPO, SHCBP1, QKI, RFC3, PEA15, UBE2C, MCM10, MCAM,
BCHE, ATAD2, C7, SNRNP25, NPY1R, LMNB2, RAD51, EXO1, PSRC1, FANCI, CDC6, PARP1, ARHGDIB, SYNGR1, FHL1, TIPIN, GJA1, CENPU, DTL, GINS1, MYH10, PIK3R1, LMNB1, GRWD1, SCRG1,
RGS4, DNA2, FABP5, KIF11, MAL, PBK, SPARC, RFC5, CDCA3, PLCXD1, NCAPG, CCNA2, MRPL19, CDC42, RRM1, HMGB2, SUV39H1, NME4, MCM2, NES, DDX3X, LPAR6, DHFR, ACOT7, MYBL2,
CPOX, RACGAP1, H2AX, CDCA4, ZFP36L2, CKS1B, SPC25, PLK1, TUBG1, CNN3, EIF1AX, ANP32E, HAT1, SERPINB2, NEK2, PLK4, CTNNAL1, MCM4, FEN1, RBPMS, POLE2, LTF, MEIS2, PRPS1, HMMR,
XIST, KCTD12, STMN1, SAP30, CHAF1A, EFEMP1, SKP2, CCND2, B4GALT6, RAD51AP1, DLC1, VRK1, PPP1R3C, CCNE2, NUDT1, YKT6, ASF1B, TYMS, POLR3K, SMC2, DSCC1, DBF4, CDC45, NIBAN1, MCM5,
MAD2L1, NCAPH, RANBP1, HPRT1, POLE3, TMEM97, MSH6, PSIP1, MKI67, HADH, DLGAP5, CHEK1, DNAJC9, SEPHS1, KPNA2, RRM2, NUSAP1, CDKN3, LOXL1, MCM3, PDLIM1, ITGA4, BIRC5, CRYAB, CTBP2,
GTF2A2, PCLAF, CALD1, CHEK2, CEP55, NR2F2, TMEM109, CSRP2, AURKA, ADGRL2, SHC1, ZWINT, EBP, VDAC3, SMC1A, PPP2R1B, TOP2A, ELAVL1, BUB1, IGLL1, ENC1, LIG1

Gene list: LJP007 HT29 24H-NVP-BGT226-1.11
